Organism: Homo sapiens
Source: Harmonizome dataset Tahoe Therapeutics Tahoe 100M Perturbation Atlas
Set type: drug perturbation
Association: gene-drug perturbation associations by differential expression of gene following drug perturbation
Measurement: gene expression by RNA-seq

Increased expression (100):
- FNDC3A (fibronectin type III domain containing 3A)
- MYH9 (myosin heavy chain 9)
- CEMIP (cell migration inducing hyaluronidase 1)
- SRCIN1 (SRC kinase signaling inhibitor 1)
- EXT1 (exostosin glycosyltransferase 1)
- THSD4 (thrombospondin type 1 domain containing 4)
- ATP2B1 (ATPase plasma membrane Ca2+ transporting 1)
- ADARB1 (adenosine deaminase RNA specific B1)
- PLEC (plectin)
- ITGA2 (integrin subunit alpha 2)
- HSPA8 (heat shock protein family A (Hsp70) member 8)
- ASPH (aspartate beta-hydroxylase)
- RPS6KA3 (ribosomal protein S6 kinase A3)
- PHLDB2 (pleckstrin homology like domain family B member 2)
- SMYD3 (SET and MYND domain containing 3)
- NTN4 (netrin 4)
- HUWE1 (HECT, UBA and WWE domain containing E3 ubiquitin protein ligase 1)
- LRRC59 (leucine rich repeat containing 59)
- VMP1 (vacuole membrane protein 1)
- FNDC3B (fibronectin type III domain containing 3B)
- HIVEP2 (HIVEP zinc finger 2)
- DOCK5 (dedicator of cytokinesis 5)
- CEMIP2 (cell migration inducing hyaluronidase 2)
- PIP4K2B (phosphatidylinositol-5-phosphate 4-kinase type 2 beta)
- DUSP16 (dual specificity phosphatase 16)
- RPL3 (ribosomal protein L3)
- ADGRG6 (adhesion G protein-coupled receptor G6)
- PSME4 (proteasome activator subunit 4)
- AHR (aryl hydrocarbon receptor)
- MYO5B (myosin VB)
- FGB (fibrinogen beta chain)
- SMAD3 (SMAD family member 3)
- NEDD4L (NEDD4 like E3 ubiquitin protein ligase)
- PPP1R9B (protein phosphatase 1 regulatory subunit 9B)
- SEPTIN9 (septin 9)
- ABTB2 (ankyrin repeat and BTB domain containing 2)
- SGMS1 (sphingomyelin synthase 1)
- PIK3R3 (phosphoinositide-3-kinase regulatory subunit 3)
- ZSWIM6 (zinc finger SWIM-type containing 6)
- HNRNPA2B1 (heterogeneous nuclear ribonucleoprotein A2/B1)
- SRSF1 (serine and arginine rich splicing factor 1)
- EIF4G1 (eukaryotic translation initiation factor 4 gamma 1)
- TNFAIP8 (TNF alpha induced protein 8)
- VAV3 (vav guanine nucleotide exchange factor 3)
- NHS (NHS actin remodeling regulator)
- SFPQ (splicing factor proline and glutamine rich)
- DIAPH1 (diaphanous related formin 1)
- ABHD17C (abhydrolase domain containing 17C, depalmitoylase)
- RPS6KB1 (ribosomal protein S6 kinase B1)
- PLK2 (polo like kinase 2)
- ANKRD36C (ankyrin repeat domain 36C)
- FAM219A (family with sequence similarity 219 member A)
- SYTL2 (synaptotagmin like 2)
- MYO1B (myosin IB)
- FAT1 (FAT atypical cadherin 1)
- ALCAM (activated leukocyte cell adhesion molecule)
- UBR4 (ubiquitin protein ligase E3 component n-recognin 4)
- UBR5 (ubiquitin protein ligase E3 component n-recognin 5)
- HNRNPA1 (heterogeneous nuclear ribonucleoprotein A1)
- PPP1R15A (protein phosphatase 1 regulatory subunit 15A)
- STRN3 (striatin 3)
- SRSF5 (serine and arginine rich splicing factor 5)
- NCKAP1 (NCK associated protein 1)
- CAB39 (calcium binding protein 39)
- ERRFI1 (ERBB receptor feedback inhibitor 1)
- ARHGEF12 (Rho guanine nucleotide exchange factor 12)
- KLC1 (kinesin light chain 1)
- MED27 (mediator complex subunit 27)
- KRT86 (keratin 86)
- SPTAN1 (spectrin alpha, non-erythrocytic 1)
- CNOT12 (CCR4-NOT transcription complex subunit 12)
- TNIK (TRAF2 and NCK interacting kinase)
- KPNA4 (karyopherin subunit alpha 4)
- DNAJB6 (DnaJ heat shock protein family (Hsp40) member B6)
- STK24 (serine/threonine kinase 24)
- NPTN (neuroplastin)
- BASP1 (brain abundant membrane attached signal protein 1)
- TSC22D2 (TSC22 domain family member 2)
- NRP1 (neuropilin 1)
- NCOA3 (nuclear receptor coactivator 3)
- ACTN1 (actinin alpha 1)
- ADAM9 (ADAM metallopeptidase domain 9)
- RNF19A (ring finger protein 19A, RBR E3 ubiquitin protein ligase)
- SHB (SH2 domain containing adaptor protein B)
- PANK3 (pantothenate kinase 3)
- ARGLU1 (arginine and glutamate rich 1)
- NR3C1 (nuclear receptor subfamily 3 group C member 1)
- SAMD5 (sterile alpha motif domain containing 5)
- OGT (O-linked N-acetylglucosamine (GlcNAc) transferase)
- MLPH (melanophilin)
- RFFL (ring finger and FYVE like domain containing E3 ubiquitin protein ligase)
- MPRIP (myosin phosphatase Rho interacting protein)
- KDM6A (lysine demethylase 6A)
- ZFAND3 (zinc finger AN1-type containing 3)
- PHF20L1 (PHD finger protein 20 like 1)
- EXOC6B (exocyst complex component 6B)
- STXBP4 (syntaxin binding protein 4)
- TENM2 (teneurin transmembrane protein 2)
- CWC25 (CWC25 spliceosome associated protein)
- CYTH1 (cytohesin 1)

Decreased expression (100):
- ZMYND8 (zinc finger MYND-type containing 8)
- RPL19 (ribosomal protein L19)
- RPL23 (ribosomal protein L23)
- YWHAB (tyrosine 3-monooxygenase/tryptophan 5-monooxygenase activation protein beta)
- GAPDH (glyceraldehyde-3-phosphate dehydrogenase)
- PTMA (prothymosin alpha)
- ACTG1 (actin gamma 1)
- SCD (stearoyl-CoA desaturase)
- ACACA (acetyl-CoA carboxylase alpha)
- ACSS2 (acyl-CoA synthetase short chain family member 2)
- LASP1 (LIM and SH3 protein 1)
- RPL35A (ribosomal protein L35a)
- HSP90AA1 (heat shock protein 90 alpha family class A member 1)
- NDRG1 (N-myc downstream regulated 1)
- SLC38A1 (solute carrier family 38 member 1)
- IGFBP5 (insulin like growth factor binding protein 5)
- CALM1 (calmodulin 1)
- TPT1 (tumor protein, translationally-controlled 1)
- CDK12 (cyclin dependent kinase 12)
- TRPC4AP (transient receptor potential cation channel subfamily C member 4 associated protein)
- GRB7 (growth factor receptor bound protein 7)
- FBXL20 (F-box and leucine rich repeat protein 20)
- IFI6 (interferon alpha inducible protein 6)
- RPL12 (ribosomal protein L12)
- CCND1 (cyclin D1)
- HMGCS1 (3-hydroxy-3-methylglutaryl-CoA synthase 1)
- PBX1 (PBX homeobox 1)
- RPS3 (ribosomal protein S3)
- MLLT6 (MLLT6, PHD finger containing)
- NCOA6 (nuclear receptor coactivator 6)
- LDHA (lactate dehydrogenase A)
- TMEM123 (transmembrane protein 123)
- FTH1 (ferritin heavy chain 1)
- RPS6 (ribosomal protein S6)
- HLA-B (major histocompatibility complex, class I, B)
- TPM4 (tropomyosin 4)
- RARRES1 (retinoic acid receptor responder 1)
- RPS8 (ribosomal protein S8)
- RPS24 (ribosomal protein S24)
- GNAS (GNAS complex locus)
- TMSB10 (thymosin beta 10)
- ENO1 (enolase 1)
- INPP4B (inositol polyphosphate-4-phosphatase type II B)
- KRT19 (keratin 19)
- RAB7A (RAB7A, member RAS oncogene family)
- TBL1XR1 (TBL1X/Y related 1)
- KDM5B (lysine demethylase 5B)
- RPS29 (ribosomal protein S29)
- TMSB4X (thymosin beta 4 X-linked)
- ATP8B1 (ATPase phospholipid transporting 8B1)
- ARID4B (AT-rich interaction domain 4B)
- RPL37A (ribosomal protein L37a)
- ZFP36L1 (ZFP36 like 1 zinc finger CCCH-type)
- HLA-C (major histocompatibility complex, class I, C)
- B2M (beta-2-microglobulin)
- DSTN (destrin, actin depolymerizing factor)
- RPLP1 (ribosomal protein lateral stalk subunit P1)
- RPL34 (ribosomal protein L34)
- RPL37 (ribosomal protein L37)
- LOC102724023 (glutamine amidotransferase class 1 domain containing 3B)
- PFDN4 (prefoldin subunit 4)
- WSB1 (WD repeat and SOCS box containing 1)
- ERO1A (endoplasmic reticulum oxidoreductase 1 alpha)
- CEP250 (centrosomal protein 250)
- ZBTB20 (zinc finger and BTB domain containing 20)
- STAU1 (staufen double-stranded RNA binding protein 1)
- RPL11 (ribosomal protein L11)
- ITCH (itchy E3 ubiquitin protein ligase)
- RPL31 (ribosomal protein L31)
- SOX4 (SRY-box transcription factor 4)
- PSMB3 (proteasome 20S subunit beta 3)
- MYL12A (myosin light chain 12A)
- P4HA1 (prolyl 4-hydroxylase subunit alpha 1)
- RPL27A (ribosomal protein L27a)
- FTL (ferritin light chain)
- SHANK2 (SH3 and multiple ankyrin repeat domains 2)
- PRRC2B (proline rich coiled-coil 2B)
- PARP14 (poly(ADP-ribose) polymerase family member 14)
- PPDPF (pancreatic progenitor cell differentiation and proliferation factor)
- RBM47 (RNA binding motif protein 47)
- FDPS (farnesyl diphosphate synthase)
- CHCHD2 (coiled-coil-helix-coiled-coil-helix domain containing 2)
- DHRSX (dehydrogenase/reductase X-linked)
- BZW1 (basic leucine zipper and W2 domains 1)
- POTEF (POTE ankyrin domain family member F)
- PABPC1 (poly(A) binding protein cytoplasmic 1)
- VDAC1 (voltage dependent anion channel 1)
- KRT7 (keratin 7)
- MTDH (metadherin)
- CANX (calnexin)
- KPNB1 (karyopherin subunit beta 1)
- SMC4 (structural maintenance of chromosomes 4)
- RPS13 (ribosomal protein S13)
- ITGA3 (integrin subunit alpha 3)
- RPL9 (ribosomal protein L9)
- PGK1 (phosphoglycerate kinase 1)
- LRRFIP1 (LRR binding FLII interacting protein 1)
- RPL36 (ribosomal protein L36)
- FASN (fatty acid synthase)
- ZKSCAN1 (zinc finger with KRAB and SCAN domains 1)

Gene list: Clonidine (hydrochloride)_BT-474
Clonidine (hydrochloride) perturbation in BT-474 cell line (Tahoe Therapeutics)
